# ABL127

Organism: Homo sapiens
Source: Enrichr library Proteomics Drug Atlas 2023
Set type: proteins whose abundance changes after treatment with a compound
Resource: https://www.nature.com/articles/s41587-022-01539-0

Up-regulated or higher (149):
- SQSTM1 (sequestosome 1)
- NRP1 (neuropilin 1)
- MYO15B (myosin XVB)
- CORO2B (coronin 2B)
- LARGE2 (LARGE xylosyl- and glucuronyltransferase 2)
- SRD5A3 (steroid 5 alpha-reductase 3)
- DNAJB4 (DnaJ heat shock protein family (Hsp40) member B4)
- DAAM1 (dishevelled associated activator of morphogenesis 1)
- ITFG2 (integrin alpha FG-GAP repeat containing 2)
- KLK6 (kallikrein related peptidase 6)
- SFN (stratifin)
- ABHD3 (abhydrolase domain containing 3, phospholipase)
- ALAS1 (5'-aminolevulinate synthase 1)
- TRIM13 (tripartite motif containing 13)
- DBNL (drebrin like)
- BCAR3 (BCAR3 adaptor protein, NSP family member)
- INSR (insulin receptor)
- SEC24D (SEC24 homolog D, COPII component)
- IER2 (immediate early response 2)
- SERINC3 (serine incorporator 3)
- FAM110C (family with sequence similarity 110 member C)
- B4GALNT1 (beta-1,4-N-acetyl-galactosaminyltransferase 1)
- DISP1 (dispatched RND transporter family member 1)
- TACSTD2 (tumor associated calcium signal transducer 2)
- AHNAK2 (AHNAK nucleoprotein 2)
- ACSS2 (acyl-CoA synthetase short chain family member 2)
- LIPH (lipase H)
- LAMB3 (laminin subunit beta 3)
- NDFIP2 (Nedd4 family interacting protein 2)
- FTL (ferritin light chain)
- CPEB4 (cytoplasmic polyadenylation element binding protein 4)
- TMEM59 (transmembrane protein 59)
- MCRIP2 (MAPK regulated corepressor interacting protein 2)
- CAPN5 (calpain 5)
- HMGCS1 (3-hydroxy-3-methylglutaryl-CoA synthase 1)
- RNF13 (ring finger protein 13)
- EVA1C (eva-1 homolog C)
- CHP1 (calcineurin like EF-hand protein 1)
- IGFBP6 (insulin like growth factor binding protein 6)
- B3GNT3 (UDP-GlcNAc:betaGal beta-1,3-N-acetylglucosaminyltransferase 3)
- AP1S2 (adaptor related protein complex 1 subunit sigma 2)
- GCLC (glutamate-cysteine ligase catalytic subunit)
- EMC10 (ER membrane protein complex subunit 10)
- DCBLD1 (discoidin, CUB and LCCL domain containing 1)
- KRTCAP3 (keratinocyte associated protein 3)
- CLU (clusterin)
- RETREG2 (reticulophagy regulator family member 2)
- SYTL2 (synaptotagmin like 2)
- MAP2 (microtubule associated protein 2)
- FOSL2 (FOS like 2, AP-1 transcription factor subunit)
- IRF9 (interferon regulatory factor 9)
- RNASEL (ribonuclease L)
- MADD (MAP kinase activating death domain)
- MSLN (mesothelin)
- AP5S1 (adaptor related protein complex 5 subunit sigma 1)
- EPDR1 (ependymin related 1)
- TSTD2 (thiosulfate sulfurtransferase like domain containing 2)
- B4GALT5 (beta-1,4-galactosyltransferase 5)
- GMPPA (GDP-mannose pyrophosphorylase A)
- IRF3 (interferon regulatory factor 3)
- CYP4F22 (cytochrome P450 family 4 subfamily F member 22)
- SERPINE1 (serpin family E member 1)
- MISP3 (MISP family member 3)
- LAMC2 (laminin subunit gamma 2)
- PTK6 (protein tyrosine kinase 6)
- ISG20 (interferon stimulated exonuclease gene 20)
- NAP1L1 (nucleosome assembly protein 1 like 1)
- PXN (paxillin)
- CPA4 (carboxypeptidase A4)
- DENND3 (DENN domain containing 3)
- CRELD1 (CRELD disulfide isomerase 1)
- NAA80 (N-alpha-acetyltransferase 80, NatH catalytic subunit)
- HMOX1 (heme oxygenase 1)
- PXMP4 (peroxisomal membrane protein 4)
- TDG (thymine DNA glycosylase)
- LYPD3 (LY6/PLAUR domain containing 3)
- PLAUR (plasminogen activator, urokinase receptor)
- TNFRSF6B (TNF receptor superfamily member 6b)
- AGPAT4 (1-acylglycerol-3-phosphate O-acyltransferase 4)
- MFGE8 (milk fat globule EGF and factor V/VIII domain containing)
- MSMO1 (methylsterol monooxygenase 1)
- APLP2 (amyloid beta precursor like protein 2)
- SEMA3B (semaphorin 3B)
- BLVRB (biliverdin reductase B)
- PEX6 (peroxisomal biogenesis factor 6)
- SERPINB8 (serpin family B member 8)
- CUL7 (cullin 7)
- HECW1 (HECT, C2 and WW domain containing E3 ubiquitin protein ligase 1)
- TRPM4 (transient receptor potential cation channel subfamily M member 4)
- HAS3 (hyaluronan synthase 3)
- DST (dystonin)
- MAN2A2 (mannosidase alpha class 2A member 2)
- FRRS1 (ferric chelate reductase 1)
- NF1 (neurofibromin 1)
- MPZL2 (myelin protein zero like 2)
- GCLM (glutamate-cysteine ligase modifier subunit)
- CBR3 (carbonyl reductase 3)
- MAP3K12 (mitogen-activated protein kinase kinase kinase 12)
- ARHGEF1 (Rho guanine nucleotide exchange factor 1)
- ADM (adrenomedullin)
- MYH15 (myosin heavy chain 15)
- PCYT1A (phosphate cytidylyltransferase 1A, choline)
- IL13RA1 (interleukin 13 receptor subunit alpha 1)
- PICK1 (protein interacting with PRKCA 1)
- PROS1 (protein S)
- LAMB2 (laminin subunit beta 2)
- ECM1 (extracellular matrix protein 1)
- CBR1 (carbonyl reductase 1)
- MAPKBP1 (mitogen-activated protein kinase binding protein 1)
- ATP6V0A1 (ATPase H+ transporting V0 subunit a1)
- ZFP36 (ZFP36 zinc finger CCCH-type)
- TEP1 (telomerase associated protein 1)
- SLC30A6 (solute carrier family 30 member 6)
- DDN (dendrin)
- PEF1 (penta-EF-hand domain containing 1)
- GGT1 (gamma-glutamyltransferase 1)
- MTHFR (methylenetetrahydrofolate reductase)
- PHLDB3 (pleckstrin homology like domain family B member 3)
- TBC1D17 (TBC1 domain family member 17)
- PSAP (prosaposin)
- SERPINI1 (serpin family I member 1)
- BSDC1 (BSD domain containing 1)
- NUMBL (NUMB like endocytic adaptor protein)
- IRF7 (interferon regulatory factor 7)
- ABHD4 (abhydrolase domain containing 4, N-acyl phospholipase B)
- TXNRD1 (thioredoxin reductase 1)
- SRXN1 (sulfiredoxin 1)
- TMEM87B (transmembrane protein 87B)
- DUSP4 (dual specificity phosphatase 4)
- EPB41L5 (erythrocyte membrane protein band 4.1 like 5)
- SEMA7A (semaphorin 7A (JohnMiltonHagen blood group))
- RHOB (ras homolog family member B)
- KIAA1217 (KIAA1217)
- PANK3 (pantothenate kinase 3)
- LPIN2 (lipin 2)
- CCNDBP1 (cyclin D1 binding protein 1)
- PLAU (plasminogen activator, urokinase)
- CLCN5 (Cl-/H+ antiporter 5)
- CDKN1A (cyclin dependent kinase inhibitor 1A)
- GREB1 (growth regulating estrogen receptor binding 1)
- MFSD6 (major facilitator superfamily domain containing 6)
- SERINC1 (serine incorporator 1)
- CERCAM (cerebral endothelial cell adhesion molecule)
- TIMP1 (TIMP metallopeptidase inhibitor 1)
- ZMIZ1 (zinc finger MIZ-type containing 1)
- TNFRSF10D (TNF receptor superfamily member 10d)
- CBLC (Cbl proto-oncogene C)
- GDF15 (growth differentiation factor 15)
- CYP4F11 (cytochrome P450 family 4 subfamily F member 11)

Down-regulated or lower (147):
- CFAP410 (cilia and flagella associated protein 410)
- OTULINL (OTU deubiquitinase with linear linkage specificity like)
- SGCB (sarcoglycan beta)
- BLOC1S4 (biogenesis of lysosomal organelles complex 1 subunit 4)
- ZXDC (ZXD family zinc finger C)
- LSM5 (LSM5 homolog, U6 small nuclear RNA and mRNA degradation associated)
- TIMCC (TIM double twin CX3C motif chaperone)
- SLC25A29 (solute carrier family 25 member 29)
- CENPQ (centromere protein Q)
- ZNF286A (zinc finger protein 286A)
- RUBCN (rubicon autophagy regulator)
- SARDH (sarcosine dehydrogenase)
- ABAT (4-aminobutyrate aminotransferase)
- STXBP5 (syntaxin binding protein 5)
- NR2F6 (nuclear receptor subfamily 2 group F member 6)
- PEX5 (peroxisomal biogenesis factor 5)
- UQCR10 (ubiquinol-cytochrome c reductase, complex III subunit X)
- MLKL (mixed lineage kinase domain like pseudokinase)
- DUOX1 (dual oxidase 1)
- UNC13D (unc-13 homolog D)
- SLC1A3 (solute carrier family 1 member 3)
- SIKE1 (suppressor of IKBKE 1)
- RDH10 (retinol dehydrogenase 10)
- ASMTL (acetylserotonin O-methyltransferase like)
- PIGQ (phosphatidylinositol glycan anchor biosynthesis class Q)
- PCSK6 (proprotein convertase subtilisin/kexin type 6)
- MIS18A (MIS18 kinetochore protein A)
- LETMD1 (LETM1 domain containing 1)
- EPOP (elongin BC and polycomb repressive complex 2 associated protein)
- UNC93B1 (unc-93B1 regulator of TLR signaling)
- PPP2CA (protein phosphatase 2 catalytic subunit alpha)
- ESPN (espin)
- UBE2L6 (ubiquitin conjugating enzyme E2 L6)
- SLC7A6 (solute carrier family 7 member 6)
- TBC1D31 (TBC1 domain family member 31)
- VIM (vimentin)
- ATOX1 (antioxidant 1 copper chaperone)
- SLC16A10 (solute carrier family 16 member 10)
- IFIT1 (interferon induced protein with tetratricopeptide repeats 1)
- TNS3 (tensin 3)
- S100A2 (S100 calcium binding protein A2)
- NCOR1 (nuclear receptor corepressor 1)
- HERC3 (HECT and RLD domain containing E3 ubiquitin protein ligase 3)
- ZNF536 (zinc finger protein 536)
- MROH1 (maestro heat like repeat family member 1)
- COA7 (cytochrome c oxidase assembly factor 7)
- RFX2 (regulatory factor X2)
- RSL24D1 (ribosomal L24 domain containing 1)
- SIDT2 (SID1 transmembrane family member 2)
- TRIB3 (tribbles pseudokinase 3)
- NUDT6 (nudix hydrolase 6)
- RPL26 (ribosomal protein L26)
- GABARAPL2 (GABA type A receptor associated protein like 2)
- POLQ (DNA polymerase theta)
- ENKD1 (enkurin domain containing 1)
- DNAL4 (dynein axonemal light chain 4)
- FANCI (FA complementation group I)
- PPP4R4 (protein phosphatase 4 regulatory subunit 4)
- GALNT11 (polypeptide N-acetylgalactosaminyltransferase 11)
- OGG1 (8-oxoguanine DNA glycosylase)
- CARNMT1 (carnosine N-methyltransferase 1)
- TMEM132A (transmembrane protein 132A)
- SLC3A2 (solute carrier family 3 member 2)
- SYNGAP1 (synaptic Ras GTPase activating protein 1)
- ZMYM5 (zinc finger MYM-type containing 5)
- SULF2 (sulfatase 2)
- ZNF436 (zinc finger protein 436)
- TTC39A (tetratricopeptide repeat domain 39A)
- RCHY1 (ring finger and CHY zinc finger domain containing 1)
- SORL1 (sortilin related receptor 1)
- PLIN2 (perilipin 2)
- NAPA (NSF attachment protein alpha)
- ARG2 (arginase 2)
- ITGB8 (integrin subunit beta 8)
- ETV6 (ETS variant transcription factor 6)
- ZNF544 (zinc finger protein 544)
- TNNC2 (troponin C2, fast skeletal type)
- TOE1 (target of EGR1, exonuclease)
- VGF (VGF nerve growth factor inducible)
- NCKAP5L (NCK associated protein 5 like)
- BET1 (Bet1 golgi vesicular membrane trafficking protein)
- TYMS (thymidylate synthetase)
- SORT1 (sortilin 1)
- SBNO2 (strawberry notch homolog 2)
- SDHAF3 (succinate dehydrogenase complex assembly factor 3)
- CEP72 (centrosomal protein 72)
- KMT2B (lysine methyltransferase 2B)
- FAAP100 (FA core complex associated protein 100)
- ZNF557 (zinc finger protein 557)
- SH3YL1 (SH3 and SYLF domain containing 1)
- SLC7A2 (solute carrier family 7 member 2)
- SMIM19 (small integral membrane protein 19)
- PLEKHG1 (pleckstrin homology and RhoGEF domain containing G1)
- ZNF3 (zinc finger protein 3)
- ZNF839 (zinc finger protein 839)
- GTF2A1 (general transcription factor IIA subunit 1)
- CCDC170 (coiled-coil domain containing 170)
- ZNF512B (zinc finger protein 512B)
- HTT (huntingtin)
- GPT2 (glutamic--pyruvic transaminase 2)
- TCEA2 (transcription elongation factor A2)
- PLD6 (phospholipase D family member 6)
- ZNF675 (zinc finger protein 675)
- TSEN15 (tRNA splicing endonuclease subunit 15)
- SATB1 (SATB homeobox 1)
- HSPA1L (heat shock protein family A (Hsp70) member 1 like)
- CHN1 (chimerin 1)
- SKP2 (S-phase kinase associated protein 2)
- ABHD5 (abhydrolase domain containing 5, lysophosphatidic acid acyltransferase)
- GCAT (glycine C-acetyltransferase)
- FAM133A (family with sequence similarity 133 member A)
- ATPAF1 (ATP synthase mitochondrial F1 complex assembly factor 1)
- AGFG2 (ArfGAP with FG repeats 2)
- NAAA (N-acylethanolamine acid amidase)
- PARP16 (poly(ADP-ribose) polymerase family member 16)
- SOX4 (SRY-box transcription factor 4)
- NOP10 (NOP10 ribonucleoprotein)
- CEP63 (centrosomal protein 63)
- HAPLN3 (hyaluronan and proteoglycan link protein 3)
- EED (embryonic ectoderm development)
- PRR3 (proline rich 3)
- SPOPL (speckle type BTB/POZ protein like)
- SBSN (suprabasin)
- RAB36 (RAB36, member RAS oncogene family)
- NAPB (NSF attachment protein beta)
- OTUD7B (OTU deubiquitinase 7B)
- COL6A3 (collagen type VI alpha 3 chain)
- ARHGEF6 (Rac/Cdc42 guanine nucleotide exchange factor 6)
- FZD1 (frizzled class receptor 1)
- TCTN3 (tectonic family member 3)
- CCHCR1 (coiled-coil alpha-helical rod protein 1)
- PDE3B (phosphodiesterase 3B)
- TCF3 (transcription factor 3)
- HMGCR (3-hydroxy-3-methylglutaryl-CoA reductase)
- DCAF12 (DDB1 and CUL4 associated factor 12)
- ZFP64 (ZFP64 zinc finger protein)
- RNF4 (ring finger protein 4)
- WDFY3 (WD repeat and FYVE domain containing 3)
- CFAP36 (cilia and flagella associated protein 36)
- ESYT2 (extended synaptotagmin 2)
- PIMREG (PICALM interacting mitotic regulator)
- ASF1B (anti-silencing function 1B histone chaperone)
- TSPAN4 (tetraspanin 4)
- TOP2A (DNA topoisomerase II alpha)
- HOXB9 (homeobox B9)
- GLUL (glutamate-ammonia ligase)
- HELQ (helicase, POLQ like)
